# MGS23 Murine hindlimb age23d mdx v ctl PMID 12874102

Organism: Mus musculus
Source: Enrichr library SysMyo Muscle Gene Sets
Set type: genes differentially expressed in disease samples or models against controls
Resource: http://sys-myo.rhcloud.com/

Down-regulated or lower (47):
- Kpna1 (karyopherin subunit alpha 1)
- Abcc1 (ATP-binding cassette, sub-family C member 1)
- Sub1 (SUB1 homolog, transcriptional regulator)
- Vegfa (vascular endothelial growth factor A)
- CIB2MAPK9
- Slc25a25 (solute carrier family 25 (mitochondrial carrier, phosphate carrier), member 25)
- Abcb4 (ATP-binding cassette, sub-family B member 4)
- Ramp1 (receptor (calcitonin) activity modifying protein 1)
- Xrcc5 (X-ray repair complementing 5)
- Tst (thiosulfate sulfurtransferase, mitochondrial)
- Aimp2 (aminoacyl tRNA synthetase complex-interacting multifunctional protein 2)
- Ivd (isovaleryl coenzyme A dehydrogenase)
- Ghr (growth hormone receptor)
- Rps6ka2 (ribosomal protein S6 kinase A2)
- Abcc9 (ATP-binding cassette, sub-family C member 9)
- Pkia (protein kinase inhibitor, alpha)
- Brd7 (bromodomain containing 7)
- Clip1 (CAP-GLY domain containing linker protein 1)
- AC151712.4
- Nr3c1 (nuclear receptor subfamily 3, group C, member 1)
- Tbx15 (T-box 15)
- Fhl1 (four and a half LIM domains 1)
- Wnk2 (WNK lysine deficient protein kinase 2)
- Myl2 (myosin, light polypeptide 2, regulatory, cardiac, slow)
- Hipk3 (homeodomain interacting protein kinase 3)
- Satb1 (special AT-rich sequence binding protein 1)
- Mybph (myosin binding protein H)
- Cops2 (COP9 signalosome subunit 2)
- Ddx3x (DEAD box helicase 3, X-linked)
- Ppp1r2 (protein phosphatase 1, regulatory inhibitor subunit 2)
- Kif1b (kinesin family member 1B)
- Oxct1 (3-oxoacid CoA transferase 1)
- Nrap (nebulin-related anchoring protein)
- Nr1d2 (nuclear receptor subfamily 1, group D, member 2)
- Kpna3 (karyopherin subunit alpha 3)
- Tfrc (transferrin receptor)
- DYNLT1
- Cd28 (CD28 antigen)
- Irs1 (insulin receptor substrate 1)
- Map2k6 (mitogen-activated protein kinase kinase 6)
- Il6st (interleukin 6 signal transducer)
- Stat5b (signal transducer and activator of transcription 5B)
- Abcb7 (ATP-binding cassette, sub-family B member 7)
- Cox7a1 (cytochrome c oxidase subunit 7A1)
- Ppp1r3c (protein phosphatase 1, regulatory subunit 3C)
- Cmbl (carboxymethylenebutenolidase homolog)
- Zfp106 (zinc finger protein 106)

Study: PMID:12874102
